SYK_druginhibition_286_GSE43510
Homo sapiens, Enrichr library Kinase Perturbations from GEO

Study: GSE43510
Set type: genes differentially expressed after knockdown, knockout, mutation or overexpression of the named gene
Resource: http://www.ncbi.nlm.nih.gov/geo/

Up-regulated or higher (300):
AACS, ABCC1, ABCD4, ACACB, ADA, ADIG, AICDA, ALCAM, ALG2, ANAPC16, ANKRD30BL, APBA3, ARHGAP24, ARHGAP25, ATG2A, ATOSA, ATP8A1, B4GALNT3, BACH2, BATF, BCAS4, BET1, BIRC3, BLVRA, BPIFC,
BRD1, C1GALT1C1, CABIN1, CAMLG, CAPRIN2, CBX2, CCNG1, CD27, CD52, CD79B, CD81, CDC16, CDIPT, CEBPD, CELF3, CEP128, CER1, CGGBP1, CHPT1, CHST15, CLCN7, CMTM5, COA3, COL9A3, COMMD7,
COX20, CRLF3, CRTC3, CSMD2, CSNK1E, CSNK1G2, CUTA, CXCR4, CYP1B1, CYS1, CYTH2, CYTH3, DDR1, DDX54, DHTKD1, DIP2C, DNAH6, DUSP22, DVL1, DYRK2, EBF3, EDEM1, EDF1, EEF2, EFHC1,
EIF3E, EPM2AIP1, ERCC1, EVL, FASTK, FBLN5, FBXL21P, FBXO30, FERMT2, FOXC1, FOXO1, FOXP1, FRMPD4, FUCA1, GADD45A, GATAD1, GMFG, GREP1, GSTK1, H4C9, H6PD, HEXIM1, HINT2, HLA-B, HLA-DMB,
HLA-DRA, HMG20B, HRK, IL10RA, IL16, ING4, INPPL1, IQUB, ISL1, JADE2, JAK3, KANK2, KANSL1-AS1, KCTD18, KDM3B, KDM7A, KIFBP, KLF6, KLHL42, LINC00312, LINC01550, LINGO3, LRWD1, LUC7L, LUC7L3,
LXN, LYST, MAD1L1, MDGA1, MEIS2, METTL3, MFHAS1, MGME1, MKNK2, MME, MMUT, MNS1, MOAP1, MRFAP1, MROH7, MT-ND2, MT-ND4, MYLIP, NCOR1, NDOR1, NIBAN1, NIBAN3, NICOL1, NOL4, NOP53,
NUDT17, OARD1, OAS1, OGA, OGFRL1, OGT, OPCML, ORAI2, ORC2, OSBPL2, OSBPL3, OSR2, OTUD7B, PAIP2, PAN2, PELI2, PHF11, PHF8, PIANP, PIGG, PIK3CA, PILRB, PIM1, PKIG, PLEKHG1,
PLXND1, PNISR, PNN, PON2, PRDX6, PRKAA2, PRKCB, PRKRIP1, PRMT2, PRRC2C, PTP4A2, PTPRU, PUM1, PUM2, PYHIN1, PYM1, RAB3GAP1, RALGPS1, RASAL1, RASSF6, RBBP7, RBCK1, RBM17, RCSD1, RETREG3,
REXO2, RFTN1, RHAG, RHOH, RITA1, RMC1, RMI2, RNF123, RNFT2, RORA, RPL14, RPL37, RPL8, RPS21, RPS3, RPS6KA4, RRAGA, RSRC2, RSRP1, SAT2, SAV1, SBF2, SCAF11, SEPTIN6, SERF2,
SETD1B, SETDB2, SFI1, SGCE, SH3BGRL, SHANK2, SIDT2, SLC25A36, SLC25A6, SLC29A3, SLC35B4, SLC35E3, SLC38A9, SLC7A6, SMIM20, SMOC1, SNHG6, SRRM2, ST3GAL5, SVEP1, SYAP1, SYK, TAF7, TAGAP, TAX1BP1,
TCL1A, TECPR1, TIFA, TMCC2, TMEM106B, TMEM129, TMEM216, TMEM243, TMEM50A, TMEM87A, TNRC6B, TOMM7, TOP2B, TRADD, TRIB2, TRIM22, TSC22D3, TSPAN3, TTC17, TTC32, TYK2, UBAP1, UBAP2, UBE2R2, UBL3,
UPF1, USP4, USP47, USP7, USP9X, VAMP1, VPS36, WFIKKN1, WIPF2, WIPI2, WNK2, YPEL5, ZC3H13, ZCCHC18, ZFAS1, ZHX2, ZIC4, ZKSCAN1, ZMYND11, ZNF189, ZNF266, ZNF451, ZNF521, ZNF746, ZNF767P

Down-regulated or lower (300):
AARSD1 ABCB8 ACAT2 ACOT7 ACSL5 AIMP2 AK2 ALAS1 ALG5 ANKRD13A ANP32B APOO ARF4 ARPC2 ARPC5L ASNS ASPHD2 ATAD1 ATF5 ATL3 ATP5MC1 ATP6V0B ATP6V1C1 BAG2 BANK1
BCAT1 BCCIP BCL11A BOLA3 BRI3BP BTG3 C12orf75 C1QBP CALM1 CARS1 CCDC106 CCDC110 CCT3 CCT5 CD48 CD53 CDCA7 CELF2 CENPV CHI3L2 CIAO1 CLIC1 CLPTM1L CLTC COQ7
CORO1C COTL1 CPNE5 CREM CSE1L CUTC CYB561A3 DAXX DDIT4 DDX18 DDX21 DDX24 DDX46 DGKE DIMT1 DLEU1 DNAJA1 DNAJA3 DNAJB1 DOCK8 DPH2 DRG1 DTYMK DUS3L EAF2
EEPD1 EIF2B3 ELMO1 EMD ENOPH1 ERLIN2 FARSB FASTKD3 FBXO22 FDFT1 FGFRL1 FTSJ1 GABPB2 GATAD2A GEMIN2 GEMIN4 GK5 GLA GLTP GM2A GMDS GMEB2 GNA13 GON7 GPI
GPR65 GRB2 GSPT1 GTF2H1 GTF3A HACL2 HCST HIVEP3 HMBS HMCES HNRNPAB HSPA5 ILF3 ING2 IRAG2 ISG20L2 JADE1 KATNAL1 KCNQ5 KIF3B KMO KPNA1 LAGE3 LARS2 LDHB
LMBR1 LRRC41 LRRN3 LSM10 LSR LYAR LYSMD2 MALSU1 MANF MARS1 MBD4 MCM2 MCUR1 MDH1 MGLL MIEF1 MLLT11 MOB1A MORF4L2 MOSPD2 MPV17L2 MRPL15 MRPL18 MRPL27 MRPL34
MRPL39 MRPL4 MRPS12 MTDH MTF2 MTO1 MYBBP1A MZT1 NANP NARS1 NCAPG2 NDUFS6 NHP2 NIFK NLN NLRC3 NOC3L NOL10 NOP16 NQO1 NSMCE2 NUBP1 NUP37 NUP98 OGFOD1
OSGEP PAICS PATL1 PBK PCBP2 PDCD2 PDE9A PDHA1 PDHX PDIA6 PDLIM1 PDP1 PGK1 PHF20 PIP4K2A PLAGL2 PLEK PLPBP POLA1 POLE2 POLR2F POLR3B POLR3G POP7 PPIF
PPRC1 PPTC7 PREPL PRKRA PSMB2 PTS RAB5IF RAD1 RAE1 RCL1 RECQL4 RFC2 RPL22L1 RPP25 RRM2 RRP36 RSRC1 RUVBL2 S100A10 SAMM50 SAR1B SEC61G SEPHS2 SERPINB9 SERPINI1
SF3B3 SGK1 SH2B2 SH3KBP1 SHMT2 SIGMAR1 SLAMF1 SLBP SLC1A4 SLC25A32 SLC25A4 SLC7A11 SLIRP SMIM13 SNHG15 SNRPD3 SPCS3 SPDL1 SRM SRPRB SRRT SRSF2 STAP1 STK17B STRN
SUPT4H1 SYNCRIP SYNJ1 SYPL1 SYVN1 TACC1 TAF12 TASP1 TFDP1 TFR2 TFRC TIMM50 TK1 TLR10 TMC8 TMEM208 TMEM33 TMPO TNFRSF17 TRMT2B TUBA1B TUBB2A TXLNA TYMS UBE2J1
UFD1 UGDH UGGT1 UMPS UNG UQCRQ UTP11 UTP18 VBP1 VPREB3 VPS35 WAPL WDR4 WWC3 XPNPEP1 XPO1 XRCC5 YARS1 YRDC ZDHHC5 ZNF232 ZNF296 ZNF689 ZNF791 ZNRD2
